SYNGAP1
Homo sapiens, CM4AI KOLF21J CRISPRi Gene Perturbation Atlas, Harmonizome

Up-regulated genes (335):
CCDC163, ATXN7L2, ITGAM, CARD9, BRICD5, VPREB3, TNFSF4, GOLGA6B, LBP, A1CF, SLC25A20, HTR1B, CBX7, KCNK2, LSMEM1, MMP28, TGM1, MEIS1, SPDYC, OR10H5, PAPLN, HEYL, MMP26, PPP1R3G, CHMP1B,
RAVER2, IFT57, NTRK2, KCNK4, KCNT1, CRTAM, TRPV3, PGAM2, LGALS12, ANKRD30A, CACNA1S, TNFSF13B, ITGB7, RAB36, PCDHB6, GRIN3B, TRIT1, C20orf204, PRSS36, ZNF148, PAMR1, PRSS22, C3orf80, UFSP1, SFRP4,
CPSF2, MINAR2, TCEA3, ASIC1, VTI1A, PIK3C2A, SMIM45, NLRP7, MSANTD1, STARD5, ACKR3, ADAP1, DSPP, HPCAL4, ARFGEF3, IL32, TMEM88, CLEC17A, LTV1, FLII, MYOM2, VDR, CCDC78, HAP1, BEND5,
TMPRSS11A, GJA5, FZD8, SRSF11, COL8A2, CERKL, CYP2F1, DSCAM, PIH1D2, NOMO1, AVPR1A, MBNL2, CEACAM16, QSER1, IGSF10, PACC1, VWA3A, CST11, SLC6A20, RAX, SLC16A10, ELOVL2, SIGLEC10, ZNF625, PPP1R14C,
EPN3, GINS4, DPPA3, KCNE1, RAB1A, ATP6V1F, CEND1, NR1I3, RAD51AP2, C6orf118, CENPM, HLA-DOB, ECEL1, CENPL, KCNJ15, TAFA3, RIC8A, ERICH6B, EDN1, GRM1, SPMIP4, LAMA4, CATSPER3, PECAM1, FNDC7,
HROB, CALR3, GAGE10, MEIS2, TTLL2, DCAF4L1, TPH2, PROSER1, PIWIL1, NPY5R, MST1, KISS1, CELF6, NUP155, KIF2B, PCDHGB7, RASGRP3, SKAP1, NT5C1B, TXNIP, CRYGS, TAMM41, CACUL1, SCARF2, TSPAN16,
HSD11B1, ATOH8, IL12A, ADAM32, ZNF184, RBM10, VEGFB, DCLK3, SIGLEC1, CNR2, TF, OR6A2, NMBR, MEIOSIN, TRPM3, PATL2, DUSP8, GOLGA6A, AKR7L, DLX4, ACTR3C, EVI2A, H3C14, STKLD1, RTBDN,
TTLL8, ZNF483, TTC36, FARP1, WFIKKN2, CDKN1C, NKD2, ARK2C, OR5B2, MARCOL, LIPT1, ABCB1, KCNG2, PCBP4, LOC124904942, ZNF726, DCDC2B, SMIM22, TAS2R31, CYP2E1, DKK2, LYVE1, MXRA5, IL6, GNAI1,
KRT17, C4orf51, ERVFRD-1, TRIM17, DMC1, CD164L2, MEOX2, IFNE, CST1, SPRR1B, IRF8, LRRC73, LRRN3, REEP5, PITX2, TYRO3, SPIB, NBPF9, PCDHB1, GRK5, RABGEF1, PRR22, OPRK1, MUC16, LAMB4,
TMEM121, ADAMTSL5, GRIN1, POTEF, MS4A18, CALCA, CISH, KIAA1328, PRSS21, RMC1, SYCE3, UNC5C, CDHR2, ST8SIA4, LHX2, POU4F1, EOLA1, TMEM190, RNF130, MYLIP, CMKLR1, PDZD9, GREP1, SYNGR4, TEKT3,
UGT1A6, PSD4, C19orf67, TRHR, PLET1, KY, COX7A1, VPS37D, LILRA4, TRPM8, LMO2, TNFSF13, SOX15, NTPCR, TUBA3E, RERGL, CCER2, PABPC4L, BRD3OS, SPTY2D1, C4orf50, PRG2, DUSP13B, KIRREL1, NOD2,
GJC2, CEACAM19, TMEM255A, NPC1, PCDHGA7, SLC26A7, CCHCR1, H2BK1, PCDHGA11, NOTUM, LGALS1, SLC35D3, TICAM1, ZSWIM3, PUSL1, SCD5, PCDHGB5, SNTN, PPM1M, TXLNB, ANXA9, ELF4, PXT1, APLN, PPP1R37,
DAPL1, TLDC2, NPPA, COL8A1, ERFE, IDUA, ZDHHC24, SIX3, ITPRID1, IRF7, KDM1A, CPEB4, GALR2, PCDH17, ABCA8, CCN6, SYNPO2L, PDCD1, DENND1C, ATP2B3, WDSUB1, CAVIN3, GNAT3, NPIPA6, VMO1,
DNAI2, NPIPA8, ASMT, SYNRG, SACK1B, WNK4, KLHL1, LCN2, DUSP28, LBR
